Set: Top Neuron-Specific Genes In Humans And Mice PMID29892006
Species: Mus musculus
Database: Enrichr library HDSigDB Mouse 2021
Study: PMID:29892006
Set type: gene signatures collected for Huntington's disease research
Resource: https://www.hdinhd.org/

Genes (971):
Aak1 Abcc8 Ablim3 Ache Acta1 Actl6b Adam21 Adam22 Adam23 Adarb1 Adarb2 Adcy1 Adcyap1 Add2 Adra1b Aff2 Aff3 Agbl4 Agtr2 Ahi1 Ajap1 Ak5 Akap5 Akap6 Amer3
Amigo1 Amph Ank1 Ankrd34a Ankrd34c Ankrd35 Ankrd42 Ankrd45 Ankrd55 Ano5 Ap1s2 Ap3b2 Ap3m2 Ar Arf3 Arhgap36 Arhgap44 Arhgdig Ark2c Armcx4 Arpp21 Arx Asb11 Asic2 Asns
Atcay Atg9b Atl1 Atp1a3 Atp1b1 Atp2b1 Atp2b2 Atp2b3 Atp6v1a Atp6v1g2 Atp6v1h Atrnl1 Atxn10 B3galnt1 B3galt2 B4galnt4 B4galt6 Bag4 Baiap3 Barhl2 Basp1 Bcl11a Bcl11b Bdnf Bend4
Bend6 Bex1 Bhlhe22 Bmerb1 Bmp3 Bnip5 Bsn Cacna1b Cacna1e Cacna2d1 Cacna2d2 Cacna2d3 Cacng2 Cacng3 Cacng5 Cacng8 Cadm3 Cadps Calb1 Calb2 Calm2 Calm3 Caln1 Caly Camk1g
Camk2b Camk4 Camkk1 Camkv Camta1 Cap2 Cbln1 Cbln2 Cbln4 Ccdc148 Ccdc184 Cck Cckbr Ccn3 Ccna1 Ccsap Cd200 Cdh12 Cdh18 Cdh7 Cdh8 Cdh9 Cdk14 Cdk5r1 Cdkl2
Cdkl5 Cdr1 Cds2 Celf3 Celf4 Celf5 Celf6 Celsr2 Celsr3 Cend1 Cep170b Cers6 Cfap20dc Cfap36 Cfap69 Cgn Chac1 Chat Chd5 Chgb Chl1 Chn1 Chrd Chrm1 Chrm2
Chrm3 Chrna2 Chrna3 Chrna6 Chrna7 Chrnb2 Chrnb3 Chsy3 Cidea Cit Clec2l Clstn1 Clstn2 Clstn3 Clvs1 Clvs2 Cnih3 Cnksr2 Cnnm1 Cnr1 Cnrip1 Cnst Cntn3 Cntn4 Cntn5
Cntnap2 Cntnap3 Cntnap4 Coch Col19a1 Col25a1 Coro6 Cort Cpeb3 Cplx1 Cplx2 Cplx3 Cpne4 Cpne5 Cpne6 Cpne7 Cpne9 Crabp1 Cracd Creg2 Crh Crhbp Crhr1 Crmp1 Crym
Csrnp3 Ctxn1 Ctxn2 Cxxc4 Cyb561 Cyfip2 Cyp4x1 Cyria Dach2 Dbn1 Dcaf7 Dcx Ddx25 Diras1 Diras2 Disp2 Dkkl1 Dlg3 Dlgap2 Dlx1 Dlx2 Dlx5 Dlx6 Dmtn Dmxl2
Dnal1 Dnm1 Dnm1l Doc2a Dock3 Dok6 Dpp10 Dpysl4 Dpysl5 Drc1 Drd1 Dusp14 Dync1i1 Dzank1 Dzip3 Ecel1 Eef1a2 Efna3 Efna5 Eif4a2 Elapor1 Elavl2 Elavl4 Elmod1 Elovl4
Eml5 Enc1 Eno2 Entpd3 Eomes Epha10 Epha3 Epha5 Epha6 Epha7 Epha8 Ephb6 Epm2aip1 Erbb4 Erc1 Erc2 Erich3 Fabp3 Fam135b Fam163b Fam169a Fam241b Fam43b Fam78b Fam81a
Faxc Fbll1 Fbxl16 Fbxl2 Fbxo16 Fbxo41 Fbxw7 Fgf12 Fgf13 Fgf14 Fgf9 Fhod3 Fibcd1 Fkbp1b Fkbp3 Flrt3 Flywch2 Fndc9 Frmpd3 Frmpd4 Frrs1l Fstl4 Fstl5 Ftx Fxyd7
G3bp2 Gabarapl1 Gabbr2 Gabra1 Gabra5 Gabrb2 Gabrb3 Gabrd Gabrg2 Gabrg3 Gad1 Gad2 Galnt14 Galnt17 Galnt9 Galntl6 Gap43 Gda Gdap1 Gdap1l1 Gdf5 Gfod1 Gfra4 Gipc2 Gjd2
Glb1l2 Glra2 Glra3 Gnal Gnb5 Gng2 Gng3 Gng4 Golga7b Got1 Gpr12 Gpr135 Gpr149 Gpr151 Gpr158 Gpr22 Gpr26 Gpr27 Gpr83 Gpr88 Gprasp1 Gprasp2 Gprin1 Grem2 Gria1
Grik1 Grik2 Grin1 Grin2a Grin2b Grin2d Grip1 Grip2 Grm1 Grm2 Grm5 Grm7 Grm8 Grpr Gspt2 Gucy1a2 Gucy1b1 Hcn1 Hcn4 Hcrtr2 Hdac9 Hdgfl3 Hectd4 Hecw1 Herc3
Hmcn2 Hmgcll1 Homer2 Hook1 Hpca Hpcal4 Hrk Hs3st5 Hs6st3 Hspa12a Hspa4l Htr2c Htr3a Htr3b Htr5a Htr7 Hydin Hyls1 Ica1l Ids Igf1 Igfbpl1 Igsf3 Il12rb2 Il1rapl2
Ina Inha Inpp4a Inpp5f Insm2 Insyn2a Iqsec3 Irs4 Isl1 Islr2 Itgbl1 Jakmip1 Jph3 Jph4 Kalrn Kantr Kcna3 Kcna4 Kcnab1 Kcnab2 Kcnab3 Kcnb1 Kcnb2 Kcnc1 Kcnc2
Kcnf1 Kcnh1 Kcnh7 Kcnip1 Kcnip2 Kcnip4 Kcnj3 Kcnj5 Kcnj6 Kcnj9 Kcnk9 Kcnma1 Kcnmb2 Kcnq2 Kcnq5 Kcns2 Kcnt1 Kcnt2 Kcnv1 Kctd16 Kctd8 Kif26b Kif5c Kifap3 Kifc2
Kit Klc1 Klhdc2 Klhdc8a Klhl1 Klhl14 Klhl29 Kmo Krt12 Krt222 Ksr2 L1cam L3mbtl1 Lamb3 Lamc2 Lamp5 Lancl3 Ldoc1 Lgi2 Lhfpl5 Lhx1 Lhx5 Lhx6 Lhx8 Lhx9
Lin28b Lin7b Lingo2 Lonrf2 Lpcat4 Lrfn5 Lrp11 Lrrc26 Lrrc3b Lrrc7 Lrtm1 Ly6h Lypd6b Lyrm9 Lysmd4 Mab21l1 Macrod2 Madd Magee1 Magee2 Magel2 Magi1 Mal2 Map1b Map2
Map3k9 Map7d2 Map9 Mapk10 Mapk9 Marchf11 Marchf4 Mark1 Mas1 Mast1 Mchr1 Mdh1 Meaf6 Meg3 Met Miat Mical2 Micu3 Minar1 Mllt11 Mme Mmp24 Mpped1 Mrap2 Mtmr7
Mtus2 Myh4 Myh8 Myl1 Myo16 Myo5b Myt1l Nanos1 Nap1l2 Nap1l3 Nap1l5 Napb Napg Nbea Ncdn Ndfip1 Ndn Ndnf Ndrg3 Ndrg4 Ndst3 Ndst4 Necab1 Necap1 Nedd4l
Nefh Nefl Nefm Negr1 Nell1 Nell2 Neto1 Neto2 Neurod1 Neurod2 Neurod6 Ngf Nhlh2 Nipsnap1 Nkrf Nkx2-1 Nme1 Nmnat2 Nol4 Nos1 Nos1ap Npas4 Nptn Nptx1 Nptxr
Npy Npy1r Npy2r Nrg3 Nrip3 Nrn1 Nrsn1 Nrsn2 Nrxn3 Nsf Ntn5 Ntrk1 Numbl Nwd2 Nxph2 Nxph4 Nyap1 Nyap2 Ola1 Olfm1 Olfm3 Oprk1 Oprm1 Osbpl3 Oxct1
Oxr1 Oxtr P2rx5 Pacsin1 Pak3 Pak6 Palm3 Pam Paqr9 Parm1 Pcdh8 Pcdha4b Pcdha6 Pcdhac2 Pclo Pcmt1 Pcp4 Pcsk1 Pcsk2 Pde10a Pde11a Pde1b Pde4a Pdp1 Pdyn
Peg10 Peg3 Peli3 Penk Pgbd5 Pgm2l1 Phyhip Pik3c2g Pitpnm3 Pja1 Pja2 Pknox2 Pla2g4e Plcb1 Plcxd2 Plcxd3 Plcz1 Pld5 Plek2 Plekha5 Plppr3 Plppr4 Plxnc1 Pnck Pnma2
Pnoc Ppargc1b Ppfia2 Ppip5k1 Ppm1e Ppme1 Ppp3ca Ppp3cb Prepl Prkaa2 Prkar1b Prkar2b Prkcb Prkce Prlhr Prmt8 Prok2 Prokr2 Prrg3 Pth2r Pthlh Ptpn3 Ptpn5 Ptprn Ptprn2
Ptprt R3hdm1 Rab15 Rab26 Rab27b Rab3a Rab3b Rab3c Rab6a Rab6b Rab9b Ralyl Rapgefl1 Rasd2 Rasgrf1 Rasgrp1 Rassf6 Rbfox1 Rbfox2 Rbfox3 Rbm24 Rcan2 Reep1 Reln Rem2
Reps2 Resp18 Rgmb Rgs11 Rgs17 Rgs4 Rgs6 Rgs7bp Rgs8 Rimbp2 Rims2 Rims3 Rims4 Ripk4 Ripor2 Rit2 Rnf187 Rnf207 Robo2 Rph3a Rpp25 Rps6ka6 Rspo2 Rspo3 Rtf1
Rtl9 Rtn1 Rtn4r Runx1t1 Rusc1 Rxfp1 Ryr2 Ryr3 Samd12 Samd3 Satb1 Scai Scamp1 Scg2 Scg5 Scgn Scml4 Scn1a Scn2a Scn2b Scn3b Scn7a Scn8a Scn9a Sel1l3
Sema3a Sema4f Septin3 Septin6 Serp2 Serpini1 Sertm1 Sez6 Sfxn3 Sgsm1 Sgtb Sh2d5 Sh3gl2 Sh3yl1 Shank2 Shisa6 Shisa9 Siah3 Sidt1 Slc10a4 Slc12a5 Slc17a6 Slc17a7 Slc17a8 Slc18a3
Slc24a3 Slc25a14 Slc25a22 Slc26a8 Slc27a2 Slc2a13 Slc2a6 Slc32a1 Slc35f3 Slc35f4 Slc38a1 Slc38a4 Slc4a10 Slc4a3 Slc4a8 Slc5a7 Slc6a15 Slc6a17 Slc6a7 Slc7a14 Slc7a4 Slc8a2 Slc9b2 Slco4c1 Slco5a1
Slit1 Slit2 Slitrk4 Sln Smim17 Smim18 Snap25 Snap91 Snca Sncb Snhg11 Snrpn Snx10 Snx16 Sobp Sorcs3 Sp8 Sp9 Spata2l Sphkap Spin1 Spint2 Sprn Spryd3 Sptbn4
Srrm3 Srrm4 Srsf12 Ss18l1 Sst Sstr2 St8sia2 St8sia3 St8sia5 Stac2 Stap1 Stat4 Stau2 Stk32b Stmn2 Stmn3 Stx1a Stx1b Stxbp1 Stxbp5l Sucla2 Sult4a1 Susd4 Sv2a Sv2b
Sv2c Svop Syn1 Syn2 Syn3 Syndig1l Syngr3 Synj1 Synpr Syp Syt1 Syt10 Syt13 Syt14 Syt16 Syt17 Syt3 Syt4 Syt5 Syt7 Sytl5 Tac1 Tacr1 Tafa2 Tagln3
Tbc1d30 Tbr1 Tcaf1 Tceal3 Tceal5 Tcerg1l Tecta Tenm1 Tenm2 Tenm4 Tex47 Tfr2 Th Thrb Thsd7a Thsd7b Thy1 Tle2 Tmem130 Tmem145 Tmem151b Tmem158 Tmem169 Tmem191 Tmem200a
Tmem35a Tmem59l Tmx4 Tomm20 Trank1 Trhde Trim37 Trim46 Trim66 Trnp1 Trpc4 Trpc5 Trpc7 Trpv1 Tspyl1 Tspyl4 Ttc3 Ttc9b Tubb2a Tubb2b Tubb3 Tubb4b Tusc3 Ubap1l Ube2ql1
Ube2v2 Ube3a Ubfd1 Ubqln2 Uchl1 Unc13a Unc5a Unc5d Unc80 Usp11 Usp13 Usp29 Vamp2 Vash2 Vat1l Vax1 Vdac1 Vgf Vip Vsnl1 Vstm2a Vstm2l Vwc2 Vwc2l Vwde
Wasf1 Wdr47 Wipf3 Wnt2 Wscd2 Xk Xkr4 Xkr7 Ypel4 Ywhag Ywhah Zbtb16 Zc2hc1a Zcchc12 Zdbf2 Zdhhc13 Zfp92 Zfp957 Zmat4 Zwint Zyg11b
